# 9hr erythromycin ethylsuccinate

Organism: Rattus norvegicus
Source: Enrichr library TG GATES 2020
Set type: genes differentially expressed in rat or human cells and tissues after a compound
Resource: https://toxico.nibiohn.go.jp/english/

Genes (116):
Acmsd, Acsm3, Adgre1, Akr7a3, Alas1, Angptl4, Anxa3, Arpc4, B4galnt1, Batf2, Ccdc77, Ccnd1, Cd180, Cd5l, Cd83, Cdc42ep4, Cish, Coro1a, Cotl1, Cyp4a3, Dcaf6, Dio1, Dock10, Ecscr, Ect2,
Edem1, Eepd1, Esm1, Fgfr2, Fgl2, Fgr, Filip1l, Fkbp5, Flii, Fmo2, Fmo5, Foxa2, Gja4, Gpatch4, Hamp, Hes1, Hhex, Hycc2, Ier2, Ifi44l, Igfbp1, Il1a, Il7r, Ildr2, Incenp,
Ip6k2, Irf2bp2, Jun, Klf2, Lmnb1, Lpin1, Lpl, Lrch1, Ltbp1, Mex3b, Mfsd2a, Midn, Mlc1, Mms22l, Mpeg1, Msmo1, Nedd9, Net1, Nnmt, Nr0b2, Odf4, Osgin1, Pde4b, Pdia5, Pex11a,
Pfkfb1, Pim3, Pkdcc, Plcxd2, Plvap, Pnpla7, Prkcb, Ptprc, Retreg1, Ripk2, Rnf141, RT1-Ba, RT1-T24-4, Rtp3, Samsn1, Sez6, Sgf29, Sgk1, Slc25a32, Slc26a8, Slc2a5, Slc8a1, Spring1, Stard13, Synpo,
Tap1, Tcf7l2, Tent5c, Tmem268, Tnfaip2, Trim47, Tsc22d3, Tsku, Ube2c, Vbp1, Vgll4, Wsb1, Zfp189, Zfp207, Zfp354a, Zfp503
